# AD-89-XG11_1uM

Organism: Homo sapiens
Source: Harmonizome dataset NIBR DRUG-seq U2OS MoA Box Gene Expression Profiles
Set type: drug perturbation
Association: gene-drug perturbation associations by differential expression of gene following drug perturbation
Measurement: gene expression by RNA-seq

Dose=1uM, Ethyl Beta-Carboline-3-Carboxylate, receptor blocker targeting GABRA1, GABRA2, GABRA3, GABRB3, GABRG2 (Novartis, 105078)

Increased expression (11):
APRT CCT7 VPS28 MYL2 IDH3G PPDPF RPS28 PDXK ECI1 RPL37 COX5B

Decreased expression (15):
PHAX, KLHL42, PPP1CC, XPNPEP1, DR1, RNF11, COA5, ACKR3, TYW2, STMN1, RPS20, KCNH8, DEK, STRBP, TOMM22

Link: https://pubchem.ncbi.nlm.nih.gov/compound/105078
